Organism: Homo sapiens
Source: Harmonizome dataset LINCS L1000 CMAP Signatures of Differentially Expressed Genes for Small Molecules
Set type: small molecule perturbation
Association: gene-small molecule associations by differential expression of gene following small molecule perturbation
Measurement: gene expression by L1000 assay

Increased expression (187):
1060P11.3 ABCC5 ABHD4 ACSL1 ADGRG2 ADM AKR1B10 AKR1C1 AKR1C2 AKR1C3 ALDH8A1 ALDOC ANKMY2 ARAP2 ARL6IP1 ATF5 ATP6V0E1 AURKA BAG3 BEX3 BHMT2 BNIP3 BRD2 C1orf54 CA2
CALR CBR3 CD163 CDH1 CEMIP CHORDC1 CLDN8 COL4A3 COL4A5 CPVL CRYAB CSRP2 CTSB CYP4F3 DAB2 DCUN1D1 DDIT4 DENND1B DKK1 DNAJB1 DNAJB2 DST EAPP EGF ELF5
EMC3 EMP3 ENPP2 EPHX1 ERBB4 ERO1A ERP29 FAM13B FASTKD5 FBXO7 FGFR2 FGG FKBP14 FOLR1 FOXJ3 FST FTH1 FXR1 G6PD GAB2 GABARAPL1 GCLC GCLM GFOD1 GLIPR1
GLUL GPC3 H2BC12 HMGCS1 HMGN3 HMOX1 HSD17B7 HSPA1A HSPA6 HSPA8 HSPB8 HSPD1 HSPH1 IDI1 IFRD1 IGF2BP3 IST1 JMJD6 KDM3A KEAP1 KIF14 KLF10 KNG1 LAPTM4B LBH
LBR MAFB MAP1A MAP1LC3B ME1 MFAP3L MICB MIR22HG MSMO1 MSX2 MYO1B MYO5A NCOA3 NEU1 NOTCH2NLA NPC2 NQO1 NR0B1 NUCB2 OSER1 OXTR P4HA1 PCDH9 PCGF1 PDZK1
PFDN4 PFN2 PIR PITX2 PKM PLIN2 PLK1 POLR2A PPP2R3A PRDX2 PRG2 PTPN13 PVALB QPRT RABEP2 RBP1 RBPJ RCN1 RHOBTB3 RLF RRBP1 RYBP SC5D SDCBP SEC62
SECISBP2L SELENOP SERPINH1 SFTPB SFTPD SLC2A3 SLC5A3 SLC7A11 SLIT2 SMARCA1 SOD1 SORD SQSTM1 STK26 SUCO TCEAL9 TCN1 TDO2 TGFBI TIMP3 TMEM41B TMEM45A TMT1A TNPO1 TOMM34
TSPAN13 TUFT1 TUG1 UBXN7 UCHL1 UCP2 UFM1 UGDH VEGFA ZNF292 ZNF91 ZSCAN31

Decreased expression (207):
HLF, KLF4, IL1R1, KLK10, ACTG2, LYZ, NECTIN3, TMOD1, COMP, SOD2, KCTD12, GRIA2, FAS, FCGBP, PLAT, GPM6A, CSTA, FABP5, NNMT, SRM, SUCLG2, IMPDH2, EMP1, ACTN1, COL8A2,
FOXG1, PBX1, AKR7A2, PRKCH, PIK3R1, SORBS1, DPYSL3, PDE4B, PRKCD, RGS13, INHBA, TWF2, F12, SNAP25, MARCKSL1, CLDN3, SLC4A4, RAB31, CXCL10, MT2A, IFRD2, RARRES1, PXDN, CKB, RTN1,
CIRBP, PCK1, ARHGAP29, AKAP1, EPB41L4B, AMIGO2, THBS2, SPON1, ECI1, GABRP, RCAN1, IL32, CHGB, CA12, AKR7A3, PNP, EML3, PLN, BHLHE41, GALE, EIF1AY, NBL1, LRIG1, SFRP4, NFKBIA,
LRRC17, NMU, APEH, ILK, LPCAT4, MCM4, MMD, TYMS, WFDC1, DENND2D, ATP5F1D, IGFBP5, NRN1, SOX4, PRSS2, VTCN1, JAG1, SPP1, PAQR4, LAGE3, ASRGL1, PAFAH1B3, RPS4Y1, IFITM3, FAM216A,
ID2, MYB, CD24, ATP2A3, C3, DES, CFD, DDX3Y, KRT23, TAP1, MUC1, CCL2, ACSL5, SLC39A14, CRIP1, COL10A1, PYCR1, MCF2L, SPARC, TPM1, CILP, HES1, SDC1, CAD, PTGS2,
OLFM4, MYC, CPE, MYH11, IPO4, MUC16, ZFPM2, F2RL1, IGHM, FILIP1L, KDM5D, TM4SF1, LGALS4, SCG2, MMP7, FHL1, NAP1L3, AREG, DUSP4, SORL1, PDE8B, TNFAIP6, MTHFD1, ASCC3, PTGS1,
PSMB9, TPM2, CORO1A, SYNGR3, ARHGDIB, PDGFRA, NREP, SYBU, PSIP1, ELF3, AKAP12, TMC5, TFPI2, CAMK2N1, CNN1, DUT, TLR4, DEPP1, TMPRSS3, DNAJC12, TKTL1, KLF9, IER3, CD93, LMCD1,
FXYD6, EGR3, FRZB, SULF1, CCL5, NELL2, TOX, MARCKS, TLE1, NT5E, KRT81, PXMP2, POLE2, INHBB, SERPINE1, TFDP1, PNMA2, RARRES2, ST6GALNAC5, PALLD, KCNMA1, CDC45, TRIM22, MGP, NEDD9,
CSRP1, OSBPL10, ACADM, SOX9, GPD1L, PEG3, CCN2

Set: BRD-A39996500_radicicol_SKBR3_24_h_3.33_um
